Typhi infection upregulated human genes, PMC6013756 (Table2)
Homo sapiens, Enrichr library Table Mining of CRISPR Studies

Study: PMC6013756
Set type: hits from tables of published CRISPR screens

Genes (16):
- MT-ND4L (mitochondrially encoded NADH 4L dehydrogenase)
- MTCO1P12 (MT-CO1 pseudogene 12)
- ZDHHC11B (zDHHC palmitoyltransferase 11B (putative))
- TEDC1 (tubulin epsilon and delta complex 1)
- MT-ND3 (mitochondrially encoded NADH dehydrogenase 3)
- DISP2 (dispatched RND transporter family member 2)
- EPPK1 (epiplakin 1)
- LINC00955 (long independently transcribed non-coding RNA 955)
- MTATP6P1 (MT-ATP6 pseudogene 1)
- CCL25 (C-C motif chemokine ligand 25)
- GSTM1 (glutathione S-transferase mu 1)
- MIR3648-1 (microRNA 3648-1)
- FGFR3 (fibroblast growth factor receptor 3)
- MUC5B (mucin 5B, oligomeric mucus/gel-forming)
- MT-ATP8 (mitochondrially encoded ATP synthase 8)
- CRIP1 (cysteine rich protein 1)
